# Genes Down-Regulated In HDACi-4b Treated PBMCs From Friedreich Ataxia Carriers Vs Controls GSE30933

Organism: Mus musculus
Source: Enrichr library HDSigDB Mouse 2021
Set type: gene signatures collected for Huntington's disease research
Resource: https://www.hdinhd.org/

Genes (479):
Nfkbia, Timeless, Eif4ebp2, Nin, Glo1, Itch, Sp4, Mycbp2, Srpk1, Tnpo1, Ncbp2, Baz1a, Kif1c, Rbm15, Rbm45, Asb1, Myh10, Ascc3, Lemd3, Jazf1, Bzw2, Casd1, Mrpl11, Tmem200a, Cct8,
Oprd1, Kif14, Serbp1, Myb, Exo1, Ltbp2, Sgpp1, Ldha, Pus7, Dck, Zfhx2, Il1f10, Psme1, Dcun1d1, Mrs2, Mrto4, Twnk, Zwint, Stk26, Vcf1, Ube2j1, Vdac2, Nol7, Tmx2, Esrp1,
Cdkn3, Nck2, Sdad1, Gatad2b, Hspa14, Rpa3, Kif15, Cdca5, Vbp1, Kif1a, Bub1, Mrpl3, Phf12, Rpp40, Gemin2, Dtnbp1, Gorab, Polr1b, Cdk2ap1rt, Sub1, Pole3, Vangl2, Dyrk1a, Melk, Mapk1,
Slc35b3, Hpse, Bnip2, Cd33, Bccip, Mis18bp1, Dusp8, Oxr1, Spast, Ube2c, Trrap, Spata13, Rrp15, Hsph1, Thap12, Prdm8, Cd69, Bloc1s5, Ncoa4, Fam13b, Igsf9b, Dpm1, Lclat1, Dnajc14, Psma4,
Rnf216, Asxl2, Birc6, Trim44, Serpine2, Ssrp1, Marchf7, Taf5l, Syncrip, Csnk1g3, Mkln1, Zmym4, Ncor2, Slc5a8, Hacd4, E2f2, Nfix, Ccdc120, Psmd11, Lef1, Polq, Map4k5, Mcfd2, Dek, Vamp7,
Slc1a5, Taok1, Nipsnap2, Mrps10, Ube2n, Erh, Ndfip2, Gtf2f1, Kif2c, Rcl1, Slain1, Commd8, Ggnbp2, Pcmt1, Ptma, Net1, Abi1, Cyp1a1, Rab5c, Ift25, Cd164, Prkra, Patj, Tomm20, Msn,
Golga7, Arhgap12, Hoxb4, Top2a, Tk1, Hmmr, Slc25a46, Tnfrsf9, Gna13, Galm, Map3k9, Cpsf6, Rpl27a, Ifrd1, Efhb, Uhrf1, Tdrd1, Adcy3, Pim1, Mthfd2, Lysmd2, Pphln1, Riox1, Gipc1, Pcf11,
Tent4a, Arl6ip1, Kif20a, Gins2, Pdcd10, Dlgap5, Anxa11, Msh6, Cmc2, Rps6kb1, Ddias, Cd44, Fbxw7, Ank3, Cdca2, Bmyc, Lcn12, Ska1, Slc35c1, Dctpp1, Cobll1, Ipcef1, Setd3, Exosc3, Pkd2,
Ube2k, Nufip2, Stil, Itpr1, Mad2l1, Kctd20, Nap1l1, Dock10, Psma3, Itgb1bp1, Capza1, Ccnd2, Acat2, Tmem237, Ltv1, Auh, Haus2, Sfpq, Map4, Rab3gap1, Sh2b3, Dtx1, Cep350, Tfrc, Ncapg,
Dscc1, Ociad2, Nup155, Cul5, Mettl5, Papolb, Pcnp, Ppp1cc, Fbxo7, Pycr1, Hnrnpr, Ube2t, Farsb, Coxfa4, Khdrbs1, Atp6v1g1, Insl3, Commd2, Dusp12, Hcfc1, Acot7, Zyg11b, Apold1, Laptm4b, Denr,
Dlat, Jchain, Sorbs1, Kyat3, Chd1, C1ql2, Brd4, Mrpl1, Cenpa, Cd47, Mrpl32, Ceacam2, Clic6, Ica1l, Mcm4, Ift38, Setdb2, C1qbp, Itk, Cdc123, Nfkbiz, Srebf2, Psip1, Stip1, Nusap1,
Septin2, Tnfrsf10b, Tspan5, Snrk, Rictor, Suz12, Mtrr, Ube2d3, Pdik1l, Rtca, Grpel2, Slk, Tyms, Nop58, Rbmxl1, Pgm2l1, Napsa, Rims4, Polr2c, Cdk1, Dusp4, Rpusd4, Med12, Cyp1a2, Mat2b,
Lsm5, Cenpf, Rapgef6, Xpo1, Gpx7, Cep55, Hspa9, Rnaseh1, Lcor, Nkrf, Vezf1, Lmbrd1, Vcam1, Ppp4r3b, Polr2b, Naca, Stat1, Stag2, Flnb, Agtpbp1, G3bp1, Cnn3, Strap, Ncapd3, Mycn,
Trip13, Tnfsf10, Gypc, Ttc19, Rdh10, Mgst3, Gramd1c, Bmi1, Phf21a, Ndufb5, Tubb2a, Chek1, Abce1, Ptger4, Tubb2b, Rsbn1, Ahrr, Cenpe, Stk17b, Cfap47, Wdfy1, Pan3, Zdhhc20, Pdhx, Cdk12,
Slc38a11, Rab10, Gne, E2f1, Impa1, Septin7, Psmd6, Smg1, Eaf2, Ildr1, Atp2c1, Otud4, Ckap2l, Pum3, Rpl34, Mob1b, Vcp, Armcx2, Ldlr, Uqcrh, Adprm, Topbp1, Eif4a2, Slc5a11, Galk2,
Ube2g1, Ubr7, Enoph1, Eif4g2, Nup205, Rrm1, Cand1, Znhit3, Tapbp, Prg4, Ccdc71, Eef1e1, Psma2, Kbtbd11, Msl3, Sde2, Ebna1bp2, Hsp90aa1, Cav3, Srsf2, Mybl2, Nae1, Cep135, Rps6ka3, Extl2,
Ttk, Il2ra, Coq10b, Snrpc, Mfhas1, Tm2d1, Mrps17, Rnf141, Rbmx, Pi4k2b, Dcun1d5, Rdm1, Gpn1, Dtl, Taf15, Pmpcb, Lactb2, Trnt1, Lpp, Spc25, Sp3, Recql, Rplp1rt, Aspm, Chd7,
Nip7, Cggbp1, Rcc1, Gspt1, Ccdc59, Scoc, Atp6ap2, Commd10, Sdr16c5, Mff, Gtpbp4, Mrps28, Tpr, Exosc6, Slc25a36, Kif11, Tmem183a, Cdk6, Rab2a, Ywhaq, Papola, Paics, Kif2a, Uri1, Bub1b,
Trim37, Ddx47, Paip2, Phip, Rmi2, Tesl2, Klf2, Uggt1, Mrpl13, Trim38, Cpt1b, Hyal3, Usp1, Ints6, Abcb10, Gnas, Ubap2, Tmem106c, Nek1, Ccnb2, Tpx2, Rab38, Zmym2, Cep152, Actr6,
Ado, Uchl5, Nabp2, Bin2

Study: GSE30933
